Set: AAAS
Species: Homo sapiens
Database: Harmonizome dataset CM4AI KOLF21J CRISPRi Gene Perturbation Atlas
Description: achalasia, adrenocortical insufficiency, alacrimia. The protein encoded by this gene is a member of the WD-repeat family of regulatory proteins and may be involved in normal development of the peripheral and central nervous system. The encoded protein is part of the nuclear pore complex and is anchored there by NDC1. Defects in this gene are a cause of achalasia-addisonianism-alacrima syndrome (AAAS), also called triple-A syndrome or Allgrove syndrome. Two transcript variants encoding different isoforms have been found for this gene. [provided by RefSeq, Mar 2010] (NCBI Entrez Gene Database, 8086)
Set type: gene perturbation
Association: gene-gene perturbation associations by differential expression of gene A following perturbation of gene B
Measurement: gene expression by RNA-seq

Increased expression (220):
LY86, CES5A, PAX9, ARHGAP30, FNDC7, TUBB1, C19orf67, GPR20, TAL2, ADGB, OR10A6, SERPINE1, TSHB, USP26, CHRNG, FBXL8, PLIN1, NANOS3, EPPIN, SLC35G5, HGD, CXCL2, SFTPB, EN2, OR51A4,
RBP4, ANKRD30A, LOXL4, KIF12, PGM5, SPDYE2B, SDHC, BTBD16, LOC102724877, SNPH, SYCE3, GMNC, OR5V1, C1GALT1C1L, FAM216B, TAS2R10, RASSF6, MYO16, ALLC, LOC124905976, LOC122539214, ANGPTL8, OTOS, GBP6, VPS16,
HBG2, MYH1, IFIT1B, ASB4, PLPP4, CBY2, SPMIP9, IRF2-DT, C17orf113, SMIM45, SMIM35, CALHM4, LY6L, IHO1, ARMH2, RDH8, TBX10, NXPE1, IFT20, ZNF436, ATP13A4, ATP13A5, OR2A1, KLHL35, SIX2,
SIX6, ZIC4, MYH13, GATA1, MLANA, NDP, TUBA4B, DLK2, ASIC3, FAM131C, RGS21, NR0B1, CD6, SYTL4, APOC4, CHI3L2, CST1, P2RX3, SAMD7, MR1, SLC4A1, GAL3ST2, ENDOU, AMN, PCDHGB2,
SCNN1B, SMIM22, FBXL3, TBPL2, KCNN4, SYNE3, VWA3A, CPA2, WNT7B, IL21R, SERPINA6, CDHR5, POU2AF1, NOX1, CCL17, PTGIR, ANKRD60, CXCR4, ARR3, BTNL3, GRK7, FCRLB, OR52N4, PHACTR3, ANKRD33,
SLC38A8, CD28, LST1, CNR2, WDFY4, ETV3L, GALNTL5, FGF17, CHAD, TRPM8, PTCRA, PRRX1, AGR3, PRSS38, HSPB7, HSPB9, GPR61, CDH17, SLFN12L, PLEKHS1, KCNC2, GDPD3, IER5L, ALKBH1, HOGA1,
GRB7, SPINT4, CTSD, NEURL1, FCHO2, CUBN, B3GNT5, IDUA, RSPH10B2, RNF112, DHX34, PGAM2, CYP3A4, NOLC1, PRRT3, CCNI, HSPA1B, ZC4H2, UTP20, GFOD1, NUMBL, RETREG3, MAN2B2, SLC51B, CFAP52,
PPFIA1, LGR5, DIO1, C20orf204, SLC35F2, HES1, AMIGO1, IL17RD, HNRNPAB, AK8, GLRX, CCAR1, PIDD1, RIT1, ADAMTS20, SMARCA5, SLC27A1, THBS3, TMEM106B, DACT1, PCDH11X, PCDH7, ACOT11, TMEM117, TMEM65,
FH, ELMOD1, PCNX1, DALRD3, SMIM38, CD101, GABRR2, HSPB2, NCF2, SRP19, VWCE, FDXR, ITGA10, GLRB, C17orf107, PRSS36, GRAMD4, KCNK2, JAG2, PSMB7

Decreased expression (106):
- TMEM278 (transmembrane protein 278)
- TUBB8 (tubulin beta 8 class VIII)
- GABRA1 (gamma-aminobutyric acid type A receptor subunit alpha1)
- KIRREL1 (kirre like nephrin family adhesion molecule 1)
- ADAT3 (adenosine deaminase tRNA specific 3)
- TNFSF14 (TNF superfamily member 14)
- MYOCOS (myocilin opposite strand)
- FOLR1 (folate receptor alpha)
- NWD1 (NACHT and WD repeat domain containing 1)
- PANO1 (proapoptotic nucleolar protein 1)
- GBA1 (glucosylceramidase beta 1)
- C6orf58 (chromosome 6 open reading frame 58)
- TMEM190 (transmembrane protein 190)
- BBS5 (Bardet-Biedl syndrome 5)
- FGF22 (fibroblast growth factor 22)
- TRIM17 (tripartite motif containing 17)
- PDIA2 (protein disulfide isomerase family A member 2)
- ARMCX5-GPRASP2 (ARMCX5-GPRASP2 readthrough)
- OR2AT4 (olfactory receptor family 2 subfamily AT member 4)
- OR52E5 (olfactory receptor family 52 subfamily E member 5)
- SLC4A9 (solute carrier family 4 member 9)
- RIMBP2 (RIMS binding protein 2)
- WNT16 (Wnt family member 16)
- FZD6 (frizzled class receptor 6)
- CPHXL (cytoplasmic polyadenylated homeobox like)
- H2BC26 (H2B clustered histone 26)
- THTPA (thiamine triphosphatase)
- ILDR1 (immunoglobulin like domain containing receptor 1)
- GOLGA6B (golgin A6 family member B)
- DAND5 (DAN domain BMP antagonist family member 5)
- KCNF1 (potassium voltage-gated channel modifier subfamily F member 1)
- LOC122526780 (uncharacterized LOC122526780)
- CCL25 (C-C motif chemokine ligand 25)
- LYL1 (LYL1 basic helix-loop-helix family member)
- LRP6 (LDL receptor related protein 6)
- PRPH2 (peripherin 2)
- FNDC1 (fibronectin type III domain containing 1)
- DNAAF19 (dynein axonemal assembly factor 19)
- HS3ST6 (heparan sulfate-glucosamine 3-sulfotransferase 6)
- STRC (stereocilin)
- RAB3IL1 (RAB3A interacting protein like 1)
- KLF5 (KLF transcription factor 5)
- CHD9NB (CHD9 neighbor)
- NFIL3 (nuclear factor, interleukin 3 regulated)
- ZNF888 (zinc finger protein 888)
- CDK5RAP3 (CDK5 regulatory subunit associated protein 3)
- SLC47A1 (solute carrier family 47 member 1)
- KIF13B (kinesin family member 13B)
- SEZ6L2 (seizure related 6 homolog like 2)
- AXIN1 (axin 1)
- CR1 (complement C3b/C4b receptor 1 (Knops blood group))
- SPINDOC (spindlin interactor and repressor of chromatin binding)
- USF3 (upstream transcription factor family member 3)
- FOXP1 (forkhead box P1)
- MYH15 (myosin heavy chain 15)
- FAM217B (family with sequence similarity 217 member B)
- MAMSTR (MEF2 activating motif and SAP domain containing transcriptional regulator)
- TLN2 (talin 2)
- NOTCH4 (notch receptor 4)
- CNTNAP1 (contactin associated protein 1)
- HACE1 (HECT domain and ankyrin repeat containing E3 ubiquitin protein ligase 1)
- HARBI1 (harbinger transposase derived 1)
- RBP5 (retinol binding protein 5)
- IFT25 (intraflagellar transport 25)
- MAPK15 (mitogen-activated protein kinase 15)
- BRI3BP (BRI3 binding protein)
- CGNL1 (cingulin like 1)
- UPP1 (uridine phosphorylase 1)
- TCF3 (transcription factor 3)
- ZNF468 (zinc finger protein 468)
- PRICKLE1 (prickle planar cell polarity protein 1)
- PNKP (polynucleotide kinase 3'-phosphatase)
- LAMA5 (laminin subunit alpha 5)
- ZMAT3 (zinc finger matrin-type 3)
- MCEE (methylmalonyl-CoA epimerase)
- FERMT2 (FERM domain containing kindlin 2)
- SS18L1 (SS18L1 subunit of BAF chromatin remodeling complex)
- CXCL17 (C-X-C motif chemokine ligand 17)
- KCNG1 (potassium voltage-gated channel modifier subfamily G member 1)
- ACYP2 (acylphosphatase 2)
- CIDEB (cell death inducing DFFA like effector b)
- TMCO1 (transmembrane and coiled-coil domains 1)
- SLC25A15 (solute carrier family 25 member 15)
- SPATA32 (spermatogenesis associated 32)
- AKIP1 (A-kinase interacting protein 1)
- VAMP8 (vesicle associated membrane protein 8)
- ADAMTS9 (ADAM metallopeptidase with thrombospondin type 1 motif 9)
- LAMTOR3 (late endosomal/lysosomal adaptor, MAPK and MTOR activator 3)
- PLPP7 (phospholipid phosphatase 7 (inactive))
- PACSIN2 (protein kinase C and casein kinase substrate in neurons 2)
- EPN2 (epsin 2)
- MRNIP (MRN complex interacting protein)
- NELFA (negative elongation factor complex member A)
- EFS (embryonal Fyn-associated substrate)
- SLC29A1 (solute carrier family 29 member 1 (Augustine blood group))
- YBX1 (Y-box binding protein 1)
- ENGASE (endo-beta-N-acetylglucosaminidase)
- RALGAPB (Ral GTPase activating protein non-catalytic subunit beta)
- PIGV (phosphatidylinositol glycan anchor biosynthesis class V)
- UBE2C (ubiquitin conjugating enzyme E2 C)
- VHL (von Hippel-Lindau tumor suppressor)
- MAP7D3 (MAP7 domain containing 3)
- ABCF2 (ATP binding cassette subfamily F member 2)
- FAM177A1 (family with sequence similarity 177 member A1)
- MPST (mercaptopyruvate sulfurtransferase)
- RBMXL1 (RBMX like 1)
